Organism: Homo sapiens
Source: Enrichr library RNAseq Automatic GEO Signatures Human
Set type: genes differentially expressed between conditions of a GEO RNA-seq study

Up-regulated or higher (250):
DIAPH3, HJURP, RP11-690G19.4, CENPN, CTB-50L17.14, AFP, CENPE, TEX14, SMC1A, KIF18A, AC004381.6, RBBP8NL, PLK1, SGO2, DEPDC1, FAM20B, RBM14-RBM4, MSX2, IL2RB, MAD2L1, PRSS30P, HMGB2, CEP55, ZFP62, NEIL3,
MED13L, NFATC2, PLIN4, KIF2C, UGCG, ADAMTS15, CDCA8, PRC1, CASD1, KIF4A, GEMIN5, RP11-146B14.1, PGLYRP2, BOD1, XPO4, KIF23, CAP2, NCAPD3, ERCC6L, ASPM, HMMR, RBM24, DCLRE1A, COPG2, ECT2,
STMN1, EHF, SPAG5, TMPO, ATL2, ZWILCH, SPC25, SKA3, DARS2, WDR3, ITPR2, CCDC138, INCENP, UBTD2, MIS18BP1, LAPTM4B, KLF8, NOS1AP, RAB4B-EGLN2, C6orf141, REPS2, BUB1B, DDX11L1, RP11-163E9.2, DMBX1,
RRM1, XPO1, NCAPG, TMA16, LIN9, OXR1, CCDC196, CDCA5, CCDC77, GAS2L3, TPRG1, ARHGAP11B, SCLT1, SRGAP2, KIF12, GART, TFCP2L1, RERG, JADE2, PARPBP, KIF14, INSRR, ATAD2, DNAJC12, NIPAL1,
FAT4, CEP57, APOB, OR13E1P, DCPH1, NRARP, FMN1, PRRG1, CDK1, CCDC170, MTREX, NUF2, EGLN2, CCSAP, STUM, AC009060.2, CCNB1, CCNA2, FIGNL1, KIF11, C5AR2, TROAP, NUSAP1, RBBP7, REXO1L1P,
TRAIP, FRS2, GTSE1, LBR, ESPL1, KIF2A, MTTP, BRD8, HLA-DPA1, POLR1B, IGFBP4, TIMM8A, CYP2S1, EEIG2, CCDC15, CEP135, NDC80, TENM2, SAPCD2, DCK, SPDL1, PLIN5, SHCBP1, ARHGAP19, MELK,
MRTFB, FANCD2, LRRCC1, RPL13AP7, PLK4, FTCDNL1, BUB1, CDC14A, CYP2T1P, ALB, SYT13, KCNE4, RMND1, ELOVL2, ACADM, AMPH, STARD13, TTK, NUP107, KIF15, TRH, KIF18B, LMNB1, GFRA3, CLPS,
RGS8, SPIN4, NEK2, ASB13, CKAP2L, CBLN2, MKI67, GREB1, TPX2, GPHN, MCM2, DBF4, HNRNPA1P57, CYP2B7P, IPO5, RAMP1, PIF1, CEP70, PARD6B, NOLC1, AURKA, NBN, XG, NOC3L, PTTG1,
TXLNG, CH507-9B2.4, CENPF, TERT, NCOA2, FAR2P3, PDCD11, PPAT, SGCB, ARHGAP11A, POLR1E, STC2, CNTRL, ELFN2, PIMREG, NUCKS1, FKBP4, CCHCR1, STIL, NCAPH, KIF20B, QSER1, PTGES, KIF20A, RUMY1,
NCAPD2, AURKB, RP11-438J1.1, CSMD3, FMO5, MZT2B, NAALADL1, NCAPG2, CBX5, MYOF, KIFC1, MYB, TACC3, ZNF569, TOP2A, CKAP5, CKAP2, ABCE1, DKC1, RACGAP1, PNPLA3, CCNF, AGAP13P, TSKU, PBK

Down-regulated or lower (250):
ABCC1, ABCC3, ABCD1, ABHD15, ABTB2, AC007325.2, AC110615.1, ACTA2, ACTG2, ACVR1, ADAMTSL4, ADCY2, ALAD, AMIGO1, APOL6, ARL15, ARL8A, ASRGL1, ATP1A2, ATP5MGL, ATP6V1G2-DDX39B, B4GALT1, BCAR1, BCL9L, BEX2,
BICDL1, BST2, C19orf33, C1GALT1, C8orf58, CADM4, CATIP, CBR4, CCDC120, CCDC159, CCDC160, CCDC92, CCN2, CCNYL1, CD24, CD59, CD99, CEP112, CHAC1, CIMAP1B, CKAP4, CLDN23, CLIP4, CLSTN1, CLSTN3,
CLTB, CLU, CMPK2, CNKSR1, CNTN1, CRYAB, CYP51A1P3, DAPP1, DASS-161H22.6, DES, DGKA, DPPA4, DSG3, DTNA, DUSP8, EBF4, EDN1, EHD3, EIF4EBP1, EPS8L1, EPS8L2, ERF, ESAM, F8A1, FAM167A,
FAM20C, FAM219A, FAM78A, FCHSD1, FN3K, FSTL3, FSTL4, FXYD5, GABBR2, GALNT10, GAPDHP40, GBP1, GMIP, GPC1, GPRC5A, GSN, H2AC19, HELZ2, HEXA, HLA-E, HTRA1, ID3, IFI44L, IFNGR1, IFNGR2,
IL18, INHA, INHBB, ISG20, ITGA5, ITGB4, JPH2, JUNB, KIFC3, KLHL2P1, KRT16, KRT17, KRT18, KRT19P1, KRT7, KRT80, KRT8P33, KRTAP5-2, L1CAM, LCAT, LIF, LIPH, LLNLF-176F2.1, LMCD1, LRFN3,
LRRC37A, LRRN2, LSR, LY6E, MACC1, MAFG, MAFK, MAPK8IP2, MDFI, MGAT5B, MGLL, MISP, MORN3, MTRFR, MVP, MYD88, MYO1E, NCKAP5L, NDRG4, NEIL1, NFKB2, NPAS2, NPTXR, NUCKS1P1, OAS1,
OCIAD2, ODAD4, PACS1, PAPLN, PDE8B, PGM2L1, PGM5, PHETA1, PIGC, PIP5K1B, PITPNM1, PLCXD2, PLD1, PLOD3, PLPPR4, PMEPA1, POMT1, PPFIBP2, PPP4R1L, PRKCD, PRKD2, PRODH, PRSS8, PSCA, PSTPIP2,
PXDC1, PXN, RAB15, RAB32, RAB6B, RABAC1, RDH13, RELL2, REM2, RGL3, RILPL1, RIPOR1, RNF216P1, RNPEPL1, RP11-1264N5.1, RP11-153I24.5, RP11-2C24.9, RP11-34P13.15, RP11-38O23.4, RPL23AP42, RPS6KA4, RRAS2, RSAD2, SAT1, SCYL3,
SDC1, SERPINB8, SLC12A4, SLC31A2, SLC39A1, SLC9A1, SMYD2, SPNS2, STK40, STX1A, SVIL, SYNGR3, TACC1, TAOK3, TAX1BP3, TBC1D3K, TBX1, TCEAL9, TCF7L2, TEKT2, TMBIM1, TMC4, TMEM132A, TMEM139, TMEM200B,
TMEM40, TMEM45B, TMEM86A, TNFRSF12A, TNFSF10, TP53I3, TP53INP2, TPM1, TPM4, TRIM47, TRPM4, TRPV6, TSC22D2, TXNIP, TYMP, ULBP3, UNC93B1, VCX3A, WFS1, WNT9A, YPEL3, ZDHHC8, ZNF319, ZNF385A, ZYX

Set: Polybrominated Diphenyl Ether Pbde GSE119587 1
Study: GSE119587
